Set: Mbnl2 Binding Sites In Hippocampus From Myotonic Dystrophy 1 Patients Vs Healthy Controls GSE68890
Species: Mus musculus
Database: Enrichr library HDSigDB Mouse 2021
Study: GSE68890
Set type: gene signatures collected for Huntington's disease research
Resource: https://www.hdinhd.org/

Genes (100):
- Aldoc (aldolase C, fructose-bisphosphate)
- Rft1 (RFT1 homolog)
- Kcnip2 (Kv channel-interacting protein 2)
- Ptk2b (PTK2 protein tyrosine kinase 2 beta)
- Rap1b (RAS related protein 1b)
- Akap7 (A kinase anchor protein 7)
- Ogfod3 (2-oxoglutarate and iron-dependent oxygenase domain containing 3)
- Tbk1 (TANK-binding kinase 1)
- St8sia6 (ST8 alpha-N-acetyl-neuraminide alpha-2,8-sialyltransferase 6)
- Urb1 (URB1 ribosome biogenesis 1 homolog (S. cerevisiae))
- Sec22b (SEC22 homolog B, vesicle trafficking protein)
- Nr2f6 (nuclear receptor subfamily 2, group F, member 6)
- Epha7 (Eph receptor A7)
- Eif2ak3 (eukaryotic translation initiation factor 2 alpha kinase 3)
- Kcnd3 (potassium voltage-gated channel, Shal-related family, member 3)
- Unc79 (unc-79 homolog)
- Cd44 (CD44 antigen)
- Cndp1 (carnosine dipeptidase 1)
- Map3k4 (mitogen-activated protein kinase kinase kinase 4)
- Gabra3 (gamma-aminobutyric acid type A receptor subunit alpha 3)
- Mical2 (microtubule associated monooxygenase, calponin and LIM domain containing 2)
- Atg10 (autophagy related 10)
- Kcnip4 (Kv channel interacting protein 4)
- Kdm5c (lysine demethylase 5C)
- Rcor1 (REST corepressor 1)
- Tiam1 (T cell lymphoma invasion and metastasis 1)
- Tsg101 (tumor susceptibility gene 101)
- Larp4b (La ribonucleoprotein 4B)
- Pcyox1 (prenylcysteine oxidase 1)
- Pou6f2 (POU domain, class 6, transcription factor 2)
- Slk (STE20-like kinase)
- Bmerb1 (bMERB domain containing 1)
- Arl15 (ADP-ribosylation factor-like 15)
- Gfm2 (G elongation factor, mitochondrial 2)
- Uggt1 (UDP-glucose glycoprotein glucosyltransferase 1)
- Coprs (coordinator of PRMT5, differentiation stimulator)
- Lrp8 (low density lipoprotein receptor-related protein 8, apolipoprotein e receptor)
- Slc17a7 (solute carrier family 17 (sodium-dependent inorganic phosphate cotransporter), member 7)
- Pcdh8 (protocadherin 8)
- Aqp3 (aquaporin 3)
- Pth2 (parathyroid hormone 2)
- Selenow (selenoprotein W)
- Myo16 (myosin XVI)
- Acbd7 (acyl-Coenzyme A binding domain containing 7)
- Gabra2 (gamma-aminobutyric acid type A receptor subunit alpha 2)
- Ubr7 (ubiquitin protein ligase E3 component n-recognin 7 (putative))
- Cct8 (chaperonin containing TCP1 subunit 8)
- Pde7a (phosphodiesterase 7A)
- Grb10 (growth factor receptor bound protein 10)
- Tc2n (tandem C2 domains, nuclear)
- Elfn1 (leucine rich repeat and fibronectin type III, extracellular 1)
- Prkcg (protein kinase C, gamma)
- Clint1 (clathrin interactor 1)
- Pam (peptidylglycine alpha-amidating monooxygenase)
- Dmwd (dystrophia myotonica-containing WD repeat motif)
- Rbx1 (ring-box 1)
- Tmcc2 (transmembrane and coiled-coil domains 2)
- Kdm5d (lysine demethylase 5D)
- Micu2 (mitochondrial calcium uptake 2)
- Atp6v1h (ATPase, H+ transporting, lysosomal V1 subunit H)
- Nppb (natriuretic peptide type B)
- Nck2 (non-catalytic region of tyrosine kinase adaptor protein 2)
- Papolg (poly(A) polymerase gamma)
- Pax6 (paired box 6)
- Gid4 (GID complex subunit 4, VID24 homolog)
- Sowaha (sosondowah ankyrin repeat domain family member A)
- Cxcl12 (C-X-C motif chemokine ligand 12)
- Slc8a2 (solute carrier family 8 (sodium/calcium exchanger), member 2)
- Cryl1 (crystallin, lambda 1)
- Lrrn1 (leucine rich repeat protein 1, neuronal)
- Otud6b (OTU domain containing 6B)
- Als2 (alsin Rho guanine nucleotide exchange factor)
- Pim1 (Pim1, proto-oncogene, serine/threonine kinase)
- Tbc1d9 (TBC1 domain family, member 9)
- Rps6ka6 (ribosomal protein S6 kinase A6)
- Gpx4 (glutathione peroxidase 4)
- Slc25a4 (solute carrier family 25 (mitochondrial carrier, adenine nucleotide translocator), member 4)
- Hnrnph2 (heterogeneous nuclear ribonucleoprotein H2)
- Crk (Crk proto-oncogene, adaptor protein)
- Pygo2 (pygopus 2)
- Ap3b2 (adaptor-related protein complex 3, beta 2 subunit)
- Irf2bp1 (interferon regulatory factor 2 binding protein 1)
- Tbc1d32 (TBC1 domain family, member 32)
- Rai1 (retinoic acid induced 1)
- Ogfrl1 (opioid growth factor receptor-like 1)
- Mylk (myosin, light polypeptide kinase)
- Clec2f (C-type lectin domain family 2, member f)
- Septin10 (septin 10)
- Smarca1 (SNF2 related chromatin remodeling ATPase 1)
- Ube2r2 (ubiquitin-conjugating enzyme E2R 2)
- Agt (angiotensinogen)
- Mcf2 (mcf.2 transforming sequence)
- Capzb (capping actin protein of muscle Z-line subunit beta)
- Rad1 (RAD1 checkpoint DNA exonuclease)
- Vcan (versican)
- Krit1 (KRIT1, ankyrin repeat containing)
- Lsm4 (LSM4 homolog, U6 small nuclear RNA and mRNA degradation associated)
- Psat1 (phosphoserine aminotransferase 1)
- Ascc3 (activating signal cointegrator 1 complex subunit 3)
- Dusp6 (dual specificity phosphatase 6)
